Organism: Mus musculus
Source: Enrichr library SysMyo Muscle Gene Sets
Set type: genes differentially expressed in disease samples or models against controls
Resource: http://sys-myo.rhcloud.com/

Up-regulated or higher (196):
2510009E07Rik, 9130008F23Rik, Abcb1a, Abhd6, Abhd8, Abi3bp, Acta1, Antxr2, Anxa1, Anxa2, Anxa5, Anxa6, Ap1m2, Apela, Aqp2, Aqp4, Aqp7, Asb11, Asb5, Atp5mc3, Atp8b1, Avpr2, B4galt4, Bcam, Bcl6,
Bok, C8a, Ca8, Capg, Capn2, Casp3, Casp4, Cd24a, Cd34, Cd82, Cdkn2b, Cds2, Ceacam2, Chn2, Ciao2b, Cldn4, Cldn7, Clrn3, Cnbp, Cp, Cpne8, Crip2, Cryab, Cst6, Ctnnal1,
Cxcl12, Ddit4l, Dhrs3, Dip2a, Dipk2a, Dnah11, Dr1, Efemp1, Ehd1, Eif1, Emd, Eml2, Emx2os, Enoph1, Esam, Esd, Esrp1, Fads6, Faim, Fam241a, Fat1, Fchsd1, Frem2, Fst, Fxyd4,
Gask1b, Gdf15, Gem, Gins2, Gipc1, Gk5, Gm17750, Gmnn, H1f0, Hmgn3, Hoxa11, Id4, Ifitm2, Igfbp2, Irak4, Isyna1, Itpripl2, Kcnk1, Kctd12, Klhdc8a, Krt18, Lasp1, Litaf, Lrg1, Lrrc20,
Lsm1, Ly6g6e, Marveld3, Mb, Mdfic, Mettl4, Mgat5, Mgll, Mrln, Mrps6, Muc1, Myef2, Myof, Myot, Napsa, Ndn, Ndrg4, Nid2, Npdc1, Npy, Npy1r, Nsmaf, Nup37, Nupr1, Nxpe4,
P3h4, Pantr1, Paqr5, Parm1, Penk, Phgdh, Plet1, Plpp5, Pls3, Pramel1, Ptprm, Ptprr, Pxylp1, Rabep2, Rai2, Rarb, Rassf5, Rbbp9, Rbm19, RP24-92L16.4, Rps6ka6, Rtkn, S100a10, S100a6, Sbspon,
Scn7a, Serpina1f, Shb, Sipa1l3, Sir2l1, Slc23a3, Slc25a24, Slc2a13, Slc4a11, Slc5a1, Slco4a1, Smyd3, Srgap3, Stat5a, Stc1, Syt17, Tapt1, Tbx3, Tfap2b, Tgfbr3, Thap3, Tlcd5, Tlr12, Tm6sf1, Tm9sf2,
Tmem123, Tmem165, Tmem207, Tmem72, Tnc, Tnn, Triqk, Tspan6, Ttc39a, Tubb2a, Tusc2, Usp54, Utrn, Vav3, Vim, Vps26c, Wfdc15b, Wnt5a, Wrap73, Wwc1, Zfp229

Set: MGS1335 Murine male age10to12w gastroc v kidney GSE9954
Study: GSE9954
